# HOXA9

Organism: Homo sapiens
Source: Harmonizome dataset LINCS L1000 CMAP CRISPR Knockout Consensus Signatures
Set type: gene perturbation
Association: gene-gene associations by differential expression of gene A following perturbation of gene B
Measurement: gene expression by L1000 assay

homeobox A9. In vertebrates, the genes encoding the class of transcription factors called homeobox genes are found in clusters named A, B, C, and D on four separate chromosomes. Expression of these proteins is spatially and temporally regulated during embryonic development. This gene is part of the A cluster on chromosome 7 and encodes a DNA-binding transcription factor which may regulate gene expression, morphogenesis, and differentiation. This gene is highly similar to the abdominal-B (Abd-B) gene of Drosophila. A specific translocation event which causes a fusion between this gene and the NUP98 gene has been associated with myeloid leukemogenesis. Read-through transcription exists between this gene and the upstream homeobox A10 (HOXA10) gene.[provided by RefSeq, Mar 2011] (NCBI Entrez Gene Database, 3205)

Increased expression (250):
PAN2, SYBU, RNPS1, ARHGAP29, LGR4, HMGCS1, CXCL11, NOTCH2NLA, CDKN2C, TSPAN8, UCHL1, GUSBP3, GIMAP6, TSPAN4, PDGFC, TM4SF1, AOPEP, TMSB15A, CAV2, COBLL1, TCIM, NHS, SORBS1, CADPS2, CHRDL1,
CCNA2, HMGN3, GNG11, PBK, S100A10, ANXA3, LACTB2, EMP2, CCL8, ALDH1A1, CSGALNACT1, CAV1, CDC42EP3, CD320, FGFR1, ARGLU1, MS4A4A, MYBL1, NOTCH2, RRAGA, ZBTB20, CXCL10, AOC3, BST2, IFI6,
FZD6, CEP15, MFAP5, SNX10, ZNF721, FAM111A, PIR, PTPRN2, ASPH, GCH1, EIF1AY, MAT2A, HBB, POGLUT2, MANSC1, SPP1, SLC1A1, CLU, HERC5, CD99, CST3, CLGN, IFI44L, LAMA5, WWTR1,
MGP, IFI44, LGR5, FGFR2, MATN2, CEACAM6, HNRNPH1, SLC16A4, TSPYL5, ADGRL2, ANOS1, ODC1, NPY1R, CKS1B, ADIRF, RAPGEF5, ACKR3, IFI27, TFDP2, FERMT2, ELOVL5, NEMP1, RAI2, CXCL9, PDLIM4,
NFIB, PRKD1, PBX1, ACE2, IL13RA2, RSAD2, MECOM, HOXB7, HSPA4L, IL15, FAM13A, MOXD1, UGT2B28, PDZD2, TSPAN12, EPHA3, ARL4A, VWF, RNASE6, FDPS, BMI1, BAG2, GNE, HSPB8, CHN2,
MYO6, RUBCNL, HSD11B1, PNN, USP18, RPS4Y1, LSM5, RCHY1, PLN, FZD5, CR2, NAV2, LRP4, KRT8, FHL1, INSIG2, CD46, ADGRG6, HNRNPH3, RPL10, BTN3A2, ADGRL4, CCL15, DMD, PIK3C2B,
CROCCP2, COL4A3, ROBO1, BTBD3, SFPQ, MSMO1, CEP68, PLIN2, GJA1, RUFY3, ARG2, TWIST1, TUBB2B, CXCL14, COL14A1, TSPAN7, PLS3, CCNE2, DDR2, APOA1, NDP, REV3L, SQLE, PER3, PILRB,
ETS2, KANK1, CXCL5, SGMS1, GSTA4, IMPA2, GPR161, HSPBAP1, CD1D, UBE2S, MSLN, CHN1, MYRIP, SPARCL1, P2RY14, PRR11, CDC45, TACC3, BCHE, ZFPM2, USP7, BBS10, SMAD3, GCA, CD40,
ARHGEF40, JADE2, MT1M, SPRED2, NUBPL, BMPR1A, TFPI, KCNJ16, AGTR1, PDZK1, RASIP1, CGRRF1, SORL1, AQP3, HADHA, SLC3A1, STXBP2, ZNF302, IFIT1, MAF, SEPTIN10, ZEB1, PSAT1, ADO, NLGN4X,
DYNLL1, SLC7A7, SRSF7, SMS, SAMD4A, DCK, SERPINI1, H1-10, APOLD1, BRD8, NETO2, N4BP2L2, MBD1, REV1, CDH5, PGD, TIA1, RPS6KA2, STON1, CCPG1, MEIS1, CLDN1, CPE, REEP1, MSR1

Decreased expression (250):
LTF, BMP4, WDR7, BPIFA1, ZNF91, CST7, SERPINB5, PAX5, KRT17, RFTN1, COPS7A, MBL2, SLPI, IPO13, CCNA1, SERPINA3, MS4A1, PLSCR3, HLA-DMA, HLA-DQA1, GALNT3, MAP7, CA12, TCN1, FBXO11,
CDK14, TSPAN1, IKBKE, S100A7, XIC, GPRC5A, SRC, CHAC1, COG7, CNTN1, HSPB1, ENC1, SLC2A1, METRN, ST3GAL5, ADORA2B, LITAF, CLDN7, RNF167, PDP1, GAL, CAMK2N1, F3, TRIB2, CRLF1,
GALNT14, CD79A, HMGCS2, BASP1, PPBP, MPO, PTK2B, A2M, KRT23, CD19, KLK6, EFHD1, SLC4A1, TCAF1, THBS2, MMP9, AMIGO2, MUC5B, SPRR3, KRT5, PLAUR, CRABP2, CD177, RAP2A, AK5,
KRT6A, RTN2, HACD1, SEPTIN9, CREB3L1, ACTN1, GALNT1, MBOAT7, CA2, RGS4, SPINK2, NPDC1, ARG1, CDH3, AKAP8, BBOX1, PADI2, CPA3, NDRG2, SORBS2, PLEKHA5, RFC5, IGLL1, ROGDI, ARL6IP5,
OLFML2A, IRF6, CD79B, P2RX5, HBD, POU2AF1, SERPINB2, SLC17A5, AHSP, VPREB3, JUNB, CTSD, WASL, ARHGDIB, CGA, SOX10, SCGB2A1, NRGN, SLC2A3, DNAJC7, PIGR, RRBP1, TCL1A, S100P, ENTPD3,
FHOD3, KLK10, MAN1C1, RNASE3, TNFAIP3, OCA2, MAPT, CNN2, CDH1, KCNMB1, ETS1, PRKACA, NDRG1, STEAP3, MYH7B, CSTB, GABRP, SNCA, MB, PRG2, CXCL8, SCGB2A2, GATAD2A, IL4R, SRD5A1,
S100A8, LBH, ALAS2, CCDC81, OLFM1, TMEM158, AK1, BSPRY, DNPH1, BIN1, SPRING1, VAMP1, LRRC32, RAD23B, PLEKHJ1, SLC25A11, PYCARD, TPM4, INA, CD58, CD22, ITGA8, GABBR2, ADM, LCN2,
SPOCK2, TIMM22, CRABP1, STUM, LSP1, CD9, TEX10, ARMCX3, ARL4C, SLC2A10, LAT2, SERPINB10, CYP27B1, RAB40B, APLP1, HECTD3, CLCA4, BCAS4, COL4A5, IL2RG, PLCD1, MBOAT2, GRPR, CD74, LYN,
ARTN, ADAP1, CD27, SLC38A7, RAB14, SEMA4A, TFPI2, ARHGAP22, SERPINB3, MS4A3, PNMA2, CLSTN2, CORO1A, PTPRO, SERPINF1, SCNN1A, EFNA5, TLE4, FMO4, EFNB3, PTN, DENND1B, TMEM176A, HK2, SLC14A1,
ADGRE1, CEMIP, HTRA1, PLPP2, KDSR, MAFF, SUPV3L1, MCC, FAM3C, SUN2, FGF1, NCDN, KRT14, KLF9, HGSNAT, IFITM1, SLC5A6, ARHGEF9, TCTA, CX3CR1, TRIM29, RNF208, STK39, BCL7A, F12

Link: https://ncbi.nlm.nih.gov/gene/3205
